Organism: Homo sapiens
Source: Harmonizome dataset Carcinogenome Chemical Perturbation Carcinogenicity Signatures
Set type: small molecule perturbation
Association: gene-small molecule perturbation associations by differential expression of gene following small molecule perturbation
Measurement: gene expression by L1000 assay

Increased expression (1000):
INPP4B, MYLK, RPL39L, BACE2, PEX11A, NR1H2, VGLL4, CBR3, GATA3, ABHD4, ADRB2, JADE2, SQOR, EAPP, PRR15L, OXCT1, ZNF589, FCHO1, CASP2, KCNG2, E2F2, MINDY1, DNMT3L, KCND1, BLMH,
CIAO3, MCOLN1, CCDC92, STIMATE, CXCL2, ZNF75D, CCL2, MNAT1, AANAT, HDGFL3, LOXL1, MAMLD1, SYNE2, PDE2A, CHEK2, NOTCH1, PPARG, RPP38, ELMO1, ABCC5, NPY4R2, NR3C1, CARMIL1, NUDT9, PARP11,
GNAI1, MSRA, HOOK2, LGALS14, APOBEC3F, VAV3, TNRC6B, AKT1, HSD17B3, P4HTM, PPP1R13B, PRDM5, WDR25, ANO1, RRS1, SLC25A14, XPNPEP1, MUC1, SMIM40, CTPS2, OVOL1, DEPDC5, GSTT2B, CELA2B, UGT2B15,
CA6, CGRRF1, PRKCH, ABHD6, PFKL, CEP57, KLHL21, PCDHGA10, YIF1B, RASIP1, MAPKAPK5, SH3TC2, FOXD3, CEACAM4, EYA3, ATP7A, MTM1, EDN1, KDM5A, RFX2, RCVRN, ETS1, TMEM8B, SPATA17, DYRK3,
ZBTB25, GDF5, FOXD2, CDKN2A, ADGRE5, SCN10A, SHH, KHDC1L, MATN4, HERC6, QPCTL, CT55, UTY, CLDN14, PRDM8, CAPN11, DDX10, ULK1, POU3F3, CACNA1B, LOC107985101, LOC102724594, TERF1, NXPH3, LOC124900275,
SLC66A3, FZD8, TOPORS, BBS7, MAP7, CYP4F2, PARP16, DNASE1, LOC102724428, MTNR1B, MAPK4, PRH1-TAS2R14, KNG1, RFX3, PAX1, SNAP25, EVC, THBS3, HOXA10, HLCS, OVOL3, CCN3, RBMXL2, HCN4, CDADC1,
GPT, SLC18A1, GCGR, BEGAIN, PCDHGA1, DOT1L, OR10H2, ALPG, FBXO41, ONECUT1, S100G, CEBPZ, ARR3, GNAT2, ANGPTL3, DDX51, PDK3, KRT36, CHAF1B, SPATA31A3, TMEM223, ZFY, PAX7, GABRB3, CXCR4,
UGT2B4, CCL1, EDEM1, PCDHGA3, FSCN2, NFATC1, PRM2, GPR173, LAGE3, PDE6A, EMX1, ANGPT4, COL6A2, NR5A2, GRIK4, GABRQ, PCDHGA11, EFNA4, TCF20, MROH7, GLRA2, PALM, CASR, AIRE, TEC,
TREX2, SNTG2, PLEKHA8, PDE6G, HYOU1, EMSY, PARP1, BICDL1, SPMAP2, GPR50, SLC22A1, CCNO, SEC22B, PRAMEF13, OPRL1, GSTZ1, FAM124B, ZBTB39, KLF15, GUCA1ANB-GUCA1A, CXCR1, GPER1, SSTR1, CYP2C9, INCENP,
SIRT4, SENP2, IFT56, NUDT18, STK10, LIMD1, PTPN6, SLC10A1, COL4A1, NTSR1, CNTN5, FOXH1, TRPC7, SHBG, TIE1, HOXC5, CTRL, CUEDC1, CCDC9, DENND2D, ARHGEF40, IFT70A, DYNLT3, MRLN, LAG3,
CYP2E1, PARPBP, STC2, RXFP3, AKR1C4, GRB10, TESK2, INS, CIRSR, PTGER1, CSTF1, CHRNB3, GNAZ, CTIF, SAXO6, IFT81, SETD1B, MNMIP1, GJA3, MELTF, TLE3, OR1G1, PRKCE, NPBWR2, BUB1B-PAK6,
MLH3, OMP, BCL2L10, RAB27B, SPTAN1, OBSCN, OCM2, MYO19, DGKQ, SCARA3, NTN1, CELA3B, BRDT, TAF6L, CABP5, STT3A, APOL5, BBX, CLUL1, KCNA10, IL12A, VSIG10, SH2D3C, EHMT1, SLC17A3,
CPA2, ZNF165, GABRG3, PLG, CTBP2, OXT, MAGIX, TESMIN, OR2S2, TMSB4X, GRAMD1C, TRIM6-TRIM34, MATN1, SERPINA4, CDC37L1, TFAP2B, S1PR4, CRYBA4, SSTR4, NAPG, MACO1, CHRNA2, PITPNM3, ZNF839, F13B,
HGD, GUCA1B, FAM76A, GNAT3, EPHB2, CELA2A, GC, ODAD2, ZSCAN16, CCKAR, TKTL1, NLRP2, AMH, SOD1, CACNA1F, NOL3, SMR3A, TMEM101, AFF3, TLX2, PNLIPRP1, NR5A1, EFNA2, MICALL1, F8,
HOXA3, TAF12, DPPA4, SLC7A4, CUZD1, PRSS3, ULBP2, TRIM5, GPR6, CDY1, ADRA1B, EFR3B, NANOG, GADD45G, CPLANE2, KSR1, ASB4, TFF2, PRDM16, QTRT2, PDZD7, BRWD1, CPT1A, SMR3B, ROBO4,
PIGA, DRD5, BMP3, FBXL8, MOGAT3, AQP6, OR2F2, FAM174B, TAS2R7, DEDD, CRHR2, CEP85, INSL4, CAPN1, NUP133, MKLN1, TSSK1B, CDX4, PTGIR, ITIH1, RASL10A, BAG4, DCPH1, MYBPC3, CSPG4,
CASS4, NSD1, PICK1, RPA4, CD5L, OR2J3, TRPV4, PARD6B, IGF2BP3, PRR3, CBARP, GATD3, PRKCG, G6PC1, HTN3, SPTLC3, AFM, GALR3, CEP72, ANGPTL7, DMXL1, IFT54, MECP2, ASCL2, FOXB1,
KRT15, ITIH4, FRK, GEMIN7, SSBP2, GFRA3, TBXA2R, CHRM4, JADE3, DCAF11, MLYCD, KCNK1, EHD3, FSHR, ZSCAN2, KRTAP2-3, DCAF1, TSPO2, ALK, HHLA1, SPATA7, CRADD, SOX30, GAPDHS, ATG2B,
ZNF532, OAS3, ACACB, SMPD3, RAB40A, ATXN3L, POLR1B, GSTA3, RASSF9, AVPR1A, KLHL9, PRAMEF10, HAO1, GAN, FAM163A, KRTAP1-3, LPA, EPHA3, CFAP69, STK32B, LGSN, F2RL1, EVX1, REM1, ADAM20,
PLCD1, HOXB8, SLC16A8, WDR44, FGF4, P2RY4, SLC12A3, SLC12A1, CYP2C19, UTF1, PRAMEF12, PCDHB1, HR, PTH2R, CREBZF, NSD3, LSR, FGF8, TRIM21, ACR, SP4, WRN, IL22RA1, HOXA1, SLC8B1,
TFCP2L1, COQ8B, CPLANE1, AGBL2, IKZF4, NPVF, CENPQ, KLHL29, LNPEP, OPRPN, NEU3, NRG2, USP9Y, SLC49A3, VENTX, GLP1R, ZNF510, PDZK1, CYP2C8, TEX28, EGF, NRTN, GHSR, LRRC49, YBX2,
ZNF343, OXCT2, DDX54, CEP131, MCHR1, LUZP4, RPS6KA6, KCNE1, INSIG1, GRIK5, GPR153, OR1E2, LHX6, SPINT4, PLAA, NKX2-8, GTF3C5, ST8SIA2, SYBU, NPHP1, ACVR2B, UPF3B, RBMS3, POU6F2, CYSLTR2,
USH2A, ANKS1B, XRCC4, TMA16, ATRIP, ELF3, GRK5, STRN3, MFAP3L, OR1A1, IDE, CFAP44, PLEKHO2, SORBS3, KPTN, TMLHE, HABP2, FGF22, MED31, DOK7, ZNF507, INPP5J, PPP1R3A, DNAAF2, PHF14,
ATG3, KCNC3, PTPN21, FBXO38, SLC35F6, RDH8, ZFX, MAGEB3, KRT35, HOOK1, SLC68A1, TEX12, OR3A3, WDR4, MPP2, L1CAM, BMP10, TMEM143, WDHD1, LIPE, GARRE1, ZBTB48, DOC2B, CALCOCO1, PFKFB4,
GNRH1, SRY, GDF3, COMP, IL13, ZMYM1, GCNT4, DEFB126, HAND1, LOC107987479, JRKL, IL4, RLBP1, FCGRT, VRK1, SLC22A3, ZNF141, SOX21, FOXE3, ETV1, LACTB2, TRAPPC10, IL21, IDUA, ZNF358,
OR1D4, OR10H3, DMTF1, LRRC23, JPH3, L2HGDH, EMC10, IAPP, HLA-DRA, CHRNB4, INSRR, DHX57, DNASE1L2, TRHR, AMHR2, HOXA2, GCM1, ADAM29, ZNF180, SHOX, TRPM2, AMELX, UBE2A, ZIC4, CFHR5,
NRBF2, IKZF3, AMBRA1, TCL1B, PSORS1C2, CNTLN, ISG20, S100A5, TLK1, HTR3B, SAGE1, ZNF821, RPGRIP1L, SH3TC1, TSSK2, GALR2, GRID2, CNKSR3, HID1, GDAP1L1, SCRT1, ZNF254, SUV39H2, SLC17A1, DDO,
UMOD, HSFX2, ARMCX1, STXBP6, A4GNT, TCP11L1, POU4F2, LMX1B, PLA2G6, CPA1, COBLL1, OAS2, KIF5C, MTNR1A, PHLPP1, PLA2G2F, ZFC3H1, AQP7, GPR27, CSAD, HMGCS2, BPY2B, RAD54B, VPS13D, STAT2,
ACOXL, SIPA1L1, PIGH, NCR2, OR2J2, ALDOB, P2RX3, OGFOD2, IFNA7, GABARAPL1, TCP11, ATXN7L1, ZCWPW1, KIAA0040, CABYR, LGALS13, MMP27, PRND, OR7A10, TET3, LRCH1, RALGDS, ST7L, OR5I1, PAFAH1B3,
FOXN1, ACBD4, LECT2, CBX8, MAP3K20, FN3K, ZNF324B, STMN3, RWDD2B, IL17F, FAM53B, CD40, TMBIM1, PLEKHS1, ADCYAP1, SOX18, TMEM140, SIGLEC8, KCNK13, RCBTB1, BTG1, TRPM4, HDAC11, PDE6D, KDM5D,
PCDHB11, ACTG2, TANC2, DDX43, POU4F3, STXBP3, TBCEL, TCEAL1, FRMD4A, LY75-CD302, TSHZ2, USP5, IL3RA, ZBTB44, MX1, ADIRF, EFCAB11, ABCD1, NOX3, STATH, FBXL7, PHAF1, UTS2, PLCB2, EXTL1,
ANG, PTTG2, PTH1R, CPB1, PPARGC1B, SYMPK, TMEM121, INTS3, AVPR2, RNF32, SIGLEC5, NMBR, MOK, CEP83, ALX4, PHEX, SMUG1, GJB1, AQP2, PRSS50, COL4A2, LRP6, PLAU, IFNA10, JPH2,
ANKRD10, JAG2, ADAM7, PAPOLB, FGF16, LMO1, TDRKH, MCPH1, UNC93A, DRD4, PHOX2A, CCDC40, TEF, AGTR2, COL11A1, LRRC3, MAST4, PIWIL2, MTRF1L, F2RL2, LOC100996750, CDC14A, ZBTB22, LYRM9, BCAR3,
MAP3K10, FNBP1L, NCR1, WNT16, COL9A1, MAGEB1, TACC1, TCEANC2, PKNOX1, GNB3, USH1C, ADGRE3, GSTA1, NR1I3, OR10C1, DUSP2, IRS4, WDTC1, TCF15, SLC25A30, VGLL3, EPHB1, CERS4, PKLR, CCDC177,
ABCG1, BCOR, PRORP, TENT2, TRIM52, TNN, NDUFAF7, PKN1, NOS1AP, INSL6, LZTS1, AADAC, OR1A2, CDH20, ALPL, PPEF1, MC5R, DLX6, PDE10A, ZBTB33, PHLDB1, TAS2R13, UBTD1, CHRM5, CCT6B,
CD72, ATP8B3, LPIN2, RNF39, POLA2, PLA2G1B, TRAIP, LTBP4, USP29, GP5, IFT74, RUNDC3A, ARHGAP4, ULBP1, PHOX2B, NUDT1, NTNG2, PIWIL1, TPD52L1, SLC6A7, PRSS22, IFNA1, ACRV1, ABHD8, FAM90A1,
BFSP2, ASIC4, SMIM8, BMP15, MPL, PLPPR2, ERBB3, OR51E2, ACTL7A, FRAT2, ZC2HC1C, SEMA7A, VAV2, DNAJB5, PNLIPRP2, ONECUT2, PRPF39, PCDHA6, CD5, SP8, ADPRH, TMPRSS15, IFNW1, ZNF550, SCRG1,
C2CD2, GPR143, CADM1, CRISP1, CXCR5, EFL1, OR1D2, ZBTB7C, PRELP, RBMY1J, PORCN, IL22, CETP, RIBC2, GRIN2D, OR2H1, PEX7, MLNR, FETUB, ZNF771, SPICE1, ACKR1, RB1, SLC5A2, OSBP2,
SIK2, NME8, C8B, AGO4, CAB39L, SPTBN5, CFAP43, ZNF208, KIF24, YAF2, ZCCHC2, KRT34, MYOZ3, PAPSS1, SGPP2, SLC33A1, GDAP1, TRMO, LIN9, SEC22A, IDH3G, LOC100652777, OR2W1, KLHL35, DTNB,
STX5, MRPS16, LRIG3, VSIG2, CLMN, COX16, CCDC144A, ZFR2, COL18A1, AKAP3, INPP5F, MPIG6B, PDE7B, ATP12A, LCT, SIGLEC15, EBF2, NANOS3, BCL2L14, MGAT5, MCTP2, CEP41, DPYSL4, L1TD1, CHD6

Decreased expression (411):
CNDP2, IARS2, YME1L1, SLC7A5, MAPK13, NGRN, TUBB6, FBXL12, UGDH, TRIB3, RPIA, KDM3A, NUP85, CASP7, SLC5A6, PEG10, CCDC86, FIS1, PPP2R3C, TIMM9, ENOPH1, ZDHHC6, PUF60, CHMP4B, STUB1,
CDC20, COG2, LDHD, HACD3, RNF187, CAB39, DNM1L, ITGAE, PLK1, POLR2I, HSD17B11, ABL1, SCAND1, TES, COG7, GDF15, GOLT1B, IER5, SPCS1, TMEM109, ADORA2B, TNFRSF21, MRPS2, TOMM20, PTPRK,
TOMM6, USP6NL, ELAC2, MRPS7, POLR3K, TUFM, NVL, HMGCS1, DNAJA3, ESYT1, HRAS, NT5DC2, PLAC8, RNPS1, CCNB1, TARBP1, ITFG1, METTL9, MRPL58, TMEM147, TFRC, ITGAM, MRPL3, TLCD3A, CCL20,
DHX30, PTCD3, WDR12, MTRR, PDZD2, EEF1E1, GNPAT, CH25H, DSG2, MRPS22, EMC6, NIP7, WAC, PLEKHJ1, RGS2, COMMD3-BMI1, GNAS, JPT1, HSPE1, ENC1, TIMM10, YARS2, PCNA, SHARPIN, EIF3CL,
SOWAHC, BYSL, CERS6, SPAG4, NRIP1, IARS1, CTSD, RABEPK, SCRIB, TBCB, ASAH1, LYRM2, RBM39, SAMSN1, MRPL35, H2AC25, SEC61G, MAIP1, SAC3D1, ENTR1, INTS12, PPT1, ANKRD27, JMJD6, WDR37,
CCNB2, TSKU, LAMTOR2, TGOLN2, WDR26, DENND10, CCNA1, BCS1L, PLIN3, TOMM40, ITGB2, RNF40, SAP30BP, EXOSC8, IMP4, ADCY7, UBA2, B4GALT3, IGFLR1, TCFL5, ERBB2, TMEM94, CTNND1, ICE1, CDYL,
G3BP1, VPS4A, SGTA, EIF6, NDUFA10, HMGN3, DHRS7, MRPL46, HMG20B, HBD, DNAAF5, RAB5IF, MRPS17, TSNAX, MOXD1, AUP1, FOXO4, EMC8, SNCA, COQ9, RALA, ZNF146, ETFA, ISG20L2, CRK,
MRPS10, PRDX5, NOL11, INPP1, H2AZ1, GTPBP4, ARID5B, H2AX, TCTN1, COPS4, G3BP2, FCGR2A, MSMO1, MAP2K1, SNRNP25, CX3CR1, IDI1, SRPRB, GUK1, SSR1, FCGR2B, COLGALT2, KLK12, ITGB7, COCH,
PAM16, LLGL2, NTHL1, SLC38A2, DEGS1, SSRP1, CCT4, HEATR1, ADO, FAIM, MEA1, MRPS18A, TRIAP1, ATP5F1D, MLST8, SLC2A4RG, EIF3I, SUPV3L1, AIMP2, UBE2V2, UBE3C, WDR18, ATP5PD, PKIG, MCM6,
ATRAID, CPED1, IPO13, RALY, SULT1A2, USP1, ABCE1, FCGBP, OGFOD1, RRP12, TRIM16, PIEZO1, SERPINF1, GTF3C1, WDR82, FBXO28, RNF103-CHMP3, ITGB1BP1, NECAB3, TXNDC5, MRTO4, DTYMK, MMADHC, CNBP, FKBP9,
ZNF593, RASGRP1, CLPP, GAREM1, RFXANK, RNPEP, ADI1, MED24, NLGN3, MYBPH, SLCO2A1, PDF, TUBB2A, TIPIN, BABAM1, GNL3, CTSH, NR2F6, SMPD4, BPHL, TTC13, CD53, MMP7, UQCR10, DPH2,
GATB, ERI2, CFI, NAE1, POLR1D, AARS1, IFNGR1, NARS1, XPOT, SEC24B, UCK2, LCMT1, CARD9, TM9SF3, IL10RB, VPS28, CTDNEP1, TSR3, GRINA, UROS, FASTKD3, ZFR, SEMA4D, BCL7B, ACTMAP,
ARL6IP1, MUC6, RCE1, APRT, TUBG1, PTBP1, UBE2E3, PADI2, KLRB1, PNO1, TIMCC, PDGFC, DYNLRB1, MLLT11, CDC34, UQCC1, CCT5, COASY, ZC3H12A, TPM4, IST1, COA3, UNC50, ADGRL3, DCTPP1,
TPST1, DEK, RPL26L1, BOLA2B, LAX1, ZBP1, ATP1B2, GPAA1, SPOCK2, ITPKA, SH3GL1, TOR1AIP1, AMPH, CA2, ALOX5AP, TARS1, ARAP2, SLC52A2, EMC7, NOLC1, CYP51A1, GFOD1, HOMER1, GRPEL1, HLA-DMB,
IFRD2, ALDH9A1, SARS1, NPR2, P2RX5, STX4, GASK1B, TUBB2B, PTS, SLC35F2, MRPL37, ETFB, CSNK2B, NUAK2, CHEK1, GRN, NOP16, PSMB8, TRMT5, TAF5L, SF3B5, TOR4A, SNRPC, MINPP1, STARD7,
KAT2A, MRPL33, CTSG, KCTD2, LPAR6, MRPL23, COL9A2, NAGPA, NDUFB11, FDXR, SPG7, MGAT4A, KNOP1, H1-10, XPO1, MRM3, H2AZ2, PLS3, DDX47, IL18RAP, ATP6V0C, UAP1, PRSS8, ERC2, FAH,
WSB2, NDUFB3, SUMO4, TENT4A, PTDSS2, KIF2A, SUMF2, NID1, CAPN15, UQCRC2, NDUFS8

Gene list: CRCGN011_HEPG2_24H:L12
4,4'-thiodianiline 1.25 um perturbation at 24 h in HEPG2 (Carcinogenome)
